Set: CPC017 PHH 24H-mg-132-10.0
Species: Homo sapiens
Database: Enrichr library LINCS L1000 Chem Pert
Set type: genes differentially expressed after treatment with a drug or compound
Resource: https://clue.io/

Up-regulated or higher (60):
AK2, AKR1B1, ALX3, AQP1, ASCL3, BAZ2A, BBX, BSPRY, C11orf71, C6orf47, CACNA1D, CAPN7, CCHCR1, CCL25, CCND3, CD84, CFTR, CHMP6, CLEC4M, COL11A2, COPZ2, COX16, CRCP, CYLD, DDX28,
DERA, DICER1, DLG3, DMP1, DPY19L2P2, DUSP26, DVL1, EGLN1, EIF3G, FBXO24, GLRA3, GNAI2, HEBP1, HIC2, HNF4G, HNRNPAB, HNRNPH2, HSP90B1, HSPH1, IL6ST, JPT2, KLHL21, LAMB4, MELK, MPC2,
PHGDH, POLG2, POU5F1P4, PRAMEF11, PSMB5, SH3BP5, UBE3B, ZBTB3, ZNF586, ZNF862

Down-regulated or lower (108):
EIF5A TGFB1 CCDC91 NOTCH2 DOCK6 DIO1 TCF3 NRP1 RAB27A ITGB4 MAGOHB IL22RA1 ARHGAP32 CRTC3 DEGS1 RPAP1 AXIN1 HLA-DRA GM2A HNRNPA3 PPP1R14B PPP1R7 KLHDC8A IDH2 LRFN4
CD81 POP4 EID1 HUS1 LMF2 PHC1 ATP8A1 IGF2R CD320 COCH PPFIBP2 PVR ITCH CLEC7A MBNL2 ASAH1 LINC01565 HBB NOS2 ALDOA TCF12 DPF2 PTPN22 STAT5B NR2E3
IGFALS DHX38 CYP2W1 ARHGAP33 APOE NAV2 GFAP CLEC5A NUP133 ID4 PDPK1 DUSP4 STK10 RADX TM9SF1 ANK1 USP14 ABCE1 CGGBP1 CPNE6 DNAH3 CLN3 NR4A3 AOX1 EYA2
AKR1C3 CALM3 CDC14B SHC1 ID3 HLA-DMA IL6ST APMAP NUMA1 CRY2 CREBBP MAB21L1 BAD RENBP PVALB IFT81 METTL4 PGM5 GAR1 ERAP1 HAX1 ATP9A DDX27 NRTN BTN2A1
LILRB3 GNPDA1 ACO2 B9D2 KCNJ12 PDE4DIP CHN2 TMEM165
